3-acetamidocoumarin-7361
Homo sapiens, Harmonizome dataset CMAP Signatures of Differentially Expressed Genes for Small Molecules

Set type: small molecule perturbation
Association: gene-small molecule associations by differential expression of gene following small molecule perturbation
Measurement: gene expression by microarray

Increased expression (99):
CATSPERZ, RALGPS1, HPS4, SH2D3A, GOSR2, NDRG2, ZNF329, LONP2, CDKN2A, CYP1B1, CD8A, HOMER3, EPHB2, PLCB1, ATOSB, SECTM1, ITGA3, A4GALT, PLPPR2, CSF1R, LRRC20, PPP4R4, SAA3P, VPS13D, BRF1,
ZNF778, DIO2, SOX3, ATP2A2, CACNA1D, PAX6, TRIB2, ARHGEF9, TENT5C, LMNA, IQCK, MMRN2, CACYBP, DAGLA, EDEM3, PTK6, FZR1, DNAJC4, DUSP2, SBF1, AP4E1, ATXN2L, YIF1B, PIK3R2, CACNA1H,
CARD9, CYP1A1, GNG3, RBFOX1, ATAD5, UPK2, SIPA1L1, PRUNE2, SAMD9, PRF1, ARTN, DSCAM, HFE, NUDT18, VDR, ZCCHC14, LRRC14, UTP25, GON4L, CACNG1, HOXD1, SH3BP2, LRRC23, IRS2, RSU1,
SCGB2A2, TOP3A, MAP3K6, IFT27, HERC4, CAMK1, MARK4, CCDC71, N4BP3, TRIM3, PLIN2, RASAL2, PAX5, RERE, GPRIN2, RPS14, E2F4, PAPSS2, PSG9, NOS1, RASSF1, CNTFR, ALS2CL, HAAO

Decreased expression (99):
- SREK1IP1 (SREK1 interacting protein 1)
- APH1B (aph-1B gamma-secretase subunit)
- DCAF4 (DDB1 and CUL4 associated factor 4)
- VAX2 (ventral anterior homeobox 2)
- HTR1E (5-hydroxytryptamine receptor 1E)
- PLEKHA6 (pleckstrin homology domain containing A6)
- NEK11 (NIMA related kinase 11)
- CDON (cell adhesion associated, oncogene regulated)
- NUS1P3 (NUS1 pseudogene 3)
- POM121 (POM121 transmembrane nucleoporin)
- TSPAN1 (tetraspanin 1)
- GRB7 (growth factor receptor bound protein 7)
- SYNC (syncoilin, intermediate filament protein)
- SLC5A2 (solute carrier family 5 member 2)
- GDAP1 (ganglioside induced differentiation associated protein 1)
- SLC37A1 (solute carrier family 37 member 1)
- PHLPP1 (PH domain and leucine rich repeat protein phosphatase 1)
- KRT24 (keratin 24)
- CYP26A1 (cytochrome P450 family 26 subfamily A member 1)
- CLCN5 (Cl-/H+ antiporter 5)
- MANBA (mannosidase beta)
- IFITM1 (interferon induced transmembrane protein 1)
- SP1 (Sp1 transcription factor)
- RNF123 (ring finger protein 123)
- H1-3 (H1.3 linker histone, cluster member)
- CTC1 (CST telomere replication complex component 1)
- BCAS1 (brain enriched myelin associated protein 1)
- SPINK1 (serine peptidase inhibitor Kazal type 1)
- TRAIP (TRAF interacting protein)
- TPCN1 (two pore segment channel 1)
- KCNF1 (potassium voltage-gated channel modifier subfamily F member 1)
- ANKZF1 (ankyrin repeat and zinc finger peptidyl tRNA hydrolase 1)
- TPST2 (tyrosylprotein sulfotransferase 2)
- ZNF211 (zinc finger protein 211)
- GUCY1B2 (guanylate cyclase 1 soluble subunit beta 2 (pseudogene))
- PCDHA6 (protocadherin alpha 6)
- ZNF606 (zinc finger protein 606)
- TMEM51 (transmembrane protein 51)
- ZNF862 (zinc finger protein 862)
- TMSB15A (thymosin beta 15A)
- ADCY7 (adenylate cyclase 7)
- RIGI (RNA sensor RIG-I)
- SLC46A3 (solute carrier family 46 member 3)
- NT5C (5', 3'-nucleotidase, cytosolic)
- GPC3 (glypican 3)
- ZNF747 (zinc finger protein 747)
- ELP3 (elongator acetyltransferase complex subunit 3)
- MAP3K2 (mitogen-activated protein kinase kinase kinase 2)
- LAMB3 (laminin subunit beta 3)
- STARD3 (StAR related lipid transfer domain containing 3)
- FAM186A (family with sequence similarity 186 member A)
- ACTL8 (actin like 8)
- SH2D4A (SH2 domain containing 4A)
- TESPA1 (thymocyte expressed, positive selection associated 1)
- TBX19 (T-box transcription factor 19)
- ARL15 (ARF like GTPase 15)
- TNS2 (tensin 2)
- CEP97 (centrosomal protein 97)
- ZNHIT2 (zinc finger HIT-type containing 2)
- FBXL2 (F-box and leucine rich repeat protein 2)
- ACTR8 (actin related protein 8)
- RNF25 (ring finger protein 25)
- LARP6 (La ribonucleoprotein 6, translational regulator)
- SIM2 (SIM bHLH transcription factor 2)
- RNASEL (ribonuclease L)
- RAC3 (Rac family small GTPase 3)
- MACF1 (microtubule actin crosslinking factor 1)
- CHML (CHM like Rab escort protein)
- TUBG2 (tubulin gamma 2)
- CD82 (CD82 molecule)
- MVD (mevalonate diphosphate decarboxylase)
- GPATCH2L (G-patch domain containing 2 like)
- GBP2 (guanylate binding protein 2)
- TFAP4 (transcription factor AP-4)
- RAPGEFL1 (Rap guanine nucleotide exchange factor like 1)
- EMID1 (EMI domain containing 1)
- SIRT2 (sirtuin 2)
- RTL10 (retrotransposon Gag like 10)
- TNFRSF11A (TNF receptor superfamily member 11a)
- CHST12 (carbohydrate sulfotransferase 12)
- CEMIP2 (cell migration inducing hyaluronidase 2)
- SOX12 (SRY-box transcription factor 12)
- ZNF134 (zinc finger protein 134)
- SIDT1 (SID1 transmembrane family member 1)
- TICAM1 (TIR domain containing adaptor molecule 1)
- IFI6 (interferon alpha inducible protein 6)
- MTA2 (metastasis associated 1 family member 2)
- NKAIN1 (sodium/potassium transporting ATPase interacting 1)
- ERN2 (endoplasmic reticulum to nucleus signaling 2)
- CACNA2D2 (calcium voltage-gated channel auxiliary subunit alpha2delta 2)
- ARMC6 (armadillo repeat containing 6)
- WDR62 (WD repeat domain 62)
- TESC (tescalcin)
- PRRG4 (proline rich and Gla domain 4)
- FOXN2 (forkhead box N2)
- ZFP30 (ZFP30 zinc finger protein)
- HYI (hydroxypyruvate isomerase (putative))
- ITPKB (inositol-trisphosphate 3-kinase B)
- ARHGEF16 (Rho guanine nucleotide exchange factor 16)
